# Propranolol-175 mg/kg in Water-Rat-Heart-3d

Organism: Rattus norvegicus
Source: Enrichr library DrugMatrix
Set type: genes differentially expressed in rat or human cells and tissues after a compound
Resource: https://ntp.niehs.nih.gov/drugmatrix/

Up-regulated or higher (364):
Pdk2 Gmpr Txnip Cul3 Pabir1 Tmem14c Usp14 Vps51 Ndufv2 Rab29 Cox7b Pnpla2 Kdelr2 Eci3 Hdac5 Capn15 Arl6ip5 Cox18 Dyrk2 Fos Ndufb10 Idh3g Alkbh3 Ndufs6 Rbbp7
Cycs Atp5pb Ccl5 Bag3 Chst10 Rps6 Itgb1bp2 Tyrobp Ier2 Dnajc15 Pdlim1 Exosc4 Araf Tmed7 Akr1b1 Kmt2b Prdx2 Alb Cdipt Rbis Rps17 Hspe1 Nlgn2 Lgalsl Psme1
Casp7 Mpc1 Lgals1 Tnnt2 Cox14 Ran Herpud1 Rpl12 Timm10 Adamts1 Akr1a1 Cops4 Xpo1 Rmdn1 Atp6v1f Snrpel1 Ankrd13c Pdcd2 Mpst Mrpl42 Ttc1 Adprhl1 Cox6a2 Ghdc Fundc1
Fabp4 Cept1 Med1 Trappc2l Rpl10a Tpd52l1 Ankrd10 Rnf10 Hrc Tacr1 Per1 Plpbp Emc10 Nmnat3 Tbce Rps15 Ldaf1 Smad5 Eif4a1 Tnni3k Tob2 Coq3 Tmem82 Fth1 Htra3
Vps29 Gclm Babam2 Pgm2 Tmed2 Alas1 Rbp1 Plin3 Rnf130 Dohh Mrps23 Cstb Use1 Pfdn5 Gypc Junb Acads Atp1b1 Ak3 Cops2 Psmd12 Akt1 Nnt Rpl32 Dnaja2
Mrpl53 Ap1s2 Ccs LOC100910973 Ahcy Ccnd2 Phlda1 Apoc1 Zfp36 Swi5 Jtb Psmd2 Ywhah Arhgef12 Mrpl32 Cidea Rps3a Crym Acot13 Fblim1 Lrrc4b Trir Sod2 Cnn3 Tmem41a
Sdf4 Selenow Rab11a Ccng1 Klf4 Gk Mrpl9 Mrps7 Pecr Ttn Rps19 Chpt1 Rnaset2 Selenof Nfib Cks1b Dlat Pgp Khdc4 Sub1 Dhrs7c Uqcc2 Mrpl11 Lamb2 Cpt1b
Plrg1 Tfrc Tagln2 Hacd1 Atp5mc2 Acadl Marchf6 Ptges2 Unc119 Ercc3 Rps10 Spink8 Rpl10 Chkb Ppargc1a Cisd3 Glrx3 Tefm Atp5mf Marcks Auh Ndufb8 Mtus1 Pxmp4 Ppfibp1
Anxa1 Sult1e1 Tfam Tfg Rack1 Lsm5 Vdac2 Skic8 Tspan12 Pgap6 Mlip Rnf138 Grpel1 Tbca Plpp7 Ola1 Lamtor2 Depp1 Uba2 Hdip1 Dnajc8 Fmc1 Cdkn1a Btg2 Lamp1
Pop5 Bola1 Strn4 Mtx2 Sar1b Tcf4 Mrpl43 Rsl1d1 Popdc2 Sirt5 Dusp5 Gdi2 Adsl Dnpep Spop Rab3a Casq2 Sc5d Psma1 Pacsin2 Acy1 Mybpc3 Aqp7 Eif4e Strip1
Rab5if Hadh Gc Tppp3 Rpsa Ctsh Cox5a Sec11c Psma4 Bola3 Mgp Lmcd1 Rpl35a Uqcrc2 Nmnat1 Nme2 Cd74 Kcnt1 Ephx2 Zc3h15-ps3 Eef2 Hk1 Cog2 Fahd2a Tnks2
Egr1 Cs Fars2 Psme2 Schip1 Csrp1 Qki Tmem223 Lias Vegfa Plat Obscn Fam111a Txndc12 Ptcd3 Nfe2l2 Hmga2 Ccdc141 Habp4 Urod Cav1 Ciao2b Pdk1 Rps7-ps20 Son
Coq5 Polr2f Gstp1 Ifngr1 Copz2 Cd40 S100a16 Mlycd Acsl1 Cnot10 Psmc1 Slc25a20 Psma6 Myh9 Cpt2 RGD1564906 Park7 Sccpdh Ccl6 Rreb1 Retsat Chchd3 Kmt5a Slc4a1ap Isca1
Smim7 Smpd1 Idh3a Serpina3c Decr1 LOC100125365 Pdp1 Nfkb1 Sparc Rhoa Tmem134 Nit2 G0s2 Gspt1 Kdelr1 Acaa2 Acadm Mrps35 Msrb1 Zfp330 Acta1 Ndrg4 Poglut3 Pacc1 Cox8b
Psmc2 Casq1 Naxe Cyp2e1 Sert1 Nexn Snrnp27 Ube2j2 Tceal9 Psma5 S100a4 Fuom Eif4e2 Mphosph8

Down-regulated or lower (236):
Abcc1, Acad8, Adam15, Agl, Agrn, Alas2, Alpk3, Amfr, Anp32e, Aoc3, Arl1, Armcx3, Asic3, Atp5f1a, Atp5f1c, Atp5mc1, Atp5mc3, Atp9b, Babam1, Baiap2, Banf1, Bcas2, Brd2, Btbd2, Bzw2,
C17h6orf62-ps1, Calm3, Cavin1, Cavin3, Ccdc47, Ccni, Cdc42, Cdk11bl1, Cdv3l1, Churc1, Ciapin1, Cisd1, Ckm, Clic5, Clpx, Clu, Coa5, Col14a1, Col4a5, Col5a1, Col5a3, Col6a1, Col6a3, Cops9, Copz1,
Coq10a, Coq7, Coq9, Cpd, Cryab, Csde1, Cspg4, Csrp3, Ctdsp1, Ddi2, Dennd5a, Dusp2, Dynll1, Ece1, Eef1g, Egln1, Ehd1, Eif5, Eln, Emc6, Fam162a, Fbxw5, Fhl1, Fhl2, Furin,
Gadd45a, Gars1, Gda, Gja1, Glod5, Gnb1, Golga4, Gpc1, Gpx3, Hadhb, Hhatl, Hibadh, Higd2a, Hspa5, Hspa8, Hspb6, Hspb8, Ilk, Immt, Inha, Inhbe, Inpp5a, Irf9, Itga7, Itm2c,
Jup, Kansl2, Kcnk3, Ldha, Ldhb, LOC120101643, LOC685548, LOC690109, Lrp1, Lrpprc, Lrrfip2, Ltbp4, Macrod1, Maf1, Mbd3, Mbtps1, Mfap5, Mfge8, Mims1, Mrfap1, Mrpl17, Mrps16, Mrps5, Myl3, Mypn,
Napa, Ndufa3, Ndufaf8, Ndufb5, Ndufb7, Nedd4, Nptxr, Nrbp2, Nudt4, Os9, Pcsk6, Pdlim3, Penk, Perp, Pgk1, Pkig, Pklr, Pkp2, Plec, Plk2, Pln, Podxl, Ppa1, Ppp1r3c, Ppp2ca,
Ppp2cb, Prc1, Prpf6, Prph, Prps1, Psmd5, Ptpn11, Pts, Puf60, Pxmp2, Rab11fip5, Ramp2, Rangrf, Rbpms, Rere, Rhot1, Rnpep, Rpl23, Rpl29, Rpl6, Rps11, Rps8, Rraga, Rrp7a, RT1-Da,
Rtl8a, Scn7a, Scp2, Sdcbp, Sdhb, Sdhd, Selenop, Sft2d1, Shb, Slc25a30, Slc25a4, Slc6a18, Slc6a8, Sln, Snx3, Sorbs1, Sorbs2, Sptbn1, Srsf5, Stat3, Sts, Suclg1, Dst, Sumo3, Tcp1,
Tgm2, Timm17a, Tjp1, Tle5, Tmcc2, Tmem256, Tmem38a, Tmem50b, Tmpo, Tnfrsf12a, Tns1, Tpt1, Trak2, Trim72, Tsc22d1, Tspan3, Ttc13, Tubb4b, Txn1, Ube2b, Ube2g1, Ubqln1, Ucp2, Ugp2, Uso1,
Usp28, Usp5, Vdac3, Wbp1l, Wdr83os, Ybx1, Ybx3, Ywhag, Zdhhc4, Zeb1, Zfand6
